Set: Uninfected Porcine Rotavirus Porv GSE156219 2
Species: Homo sapiens
Database: Enrichr library RNAseq Automatic GEO Signatures Human
Study: GSE156219
Set type: genes differentially expressed between conditions of a GEO RNA-seq study

Up-regulated or higher (250):
ABITRAM, AC006116.27, AC027682.1, AC093838.4, ACSBG1, AD000671.6, ADAMTS16, AGAP9, ALOX12B, ANKRD10, ANKRD13D, ANKRD36, ANXA1, AP000347.2, APIP, ARMC10, ATF3, ATG16L2, ATP6V1G2-DDX39B, ATXN3, B4GALNT2, BAZ1A, BEND6, BEX1, BMS1P1,
C1QBP, C2orf92, CALR, CCDC144BP, CCN3, CCNB1IP1, CCNL2, CDK5RAP3, CENPH, CENPT, CH17-64J14.4, CKS2, CLK1, CLK4, COL6A3, COX7A2, CPEB2, CRACR2A, CREB3, CREB5, CSPG4P5, CYP2E1, DASS-161H22.6, DNAH1, DZIP1L,
EEF1A1, EEF1B2, EEF1G, EGFL8, EIF5, EMP1, ENDOV, FAIM, FAM227A, FAM229A, FAN1, FBXL5, FNBP4, FSD1L, FYB2, GABRE, GAPDH, GARNL3, GGN, GNG4, GOLGA2P5, GOLGA6L5P, GOLGA6L9, GOLGA8A, GOLGA8B,
GPHRB, HERC2P2, HPS4, HSP90B1, HSPA8, HSPH1, ICA1L, IFIT1, IFIT2, IFIT3, IFT20, INTU, IRF9, ISG15, ITPKA, KBTBD11-OT1, KHDC4, KLHL31, KRT17, LDHA, LENG8, LIAS, LPA, LRRFIP1, LSM5,
LUC7L3, MDM4, METTL5, MOCS2, MPP7, MRNIP, MSTO2P, MYH16, NAB2, NABP1, NAPB, NAV3, NBPF8, NEB, NKIRAS1, NPIPA5, NPIPB4, NPIPB5, NSUN5P1, NTAN1, NUTM2G, OASL, ODF2L, OGT, OSMR,
OSTC, PABPC1L, PARGP1, PARP6, PCDH1, PDIA3, PDIA4, PDK4, PHACTR1, PIF1, PILRB, PINX1, PLA2G6, PNISR, POLB, POTEC, PPP1R15A, PPP2R3A, PPP4R1L, PRR11, PSMD7, RAB11FIP1P1, RACK1, RAE1, RBFA,
RBM3, RICTOR, RP11-123K3.4, RP11-124L9.2, RP11-1305N21.3, RP11-1319K7.1, RP11-134F2.8, RP11-15G8.1, RP11-195E2.2, RP11-298I3.5, RP11-466H18.1, RP11-512M8.5, RP11-64C12.3, RPL10, RPL15, RPL23, RPL26, RPL27A, RPL29, RPL7A, RPL9, RPLP0, RPS10, RPS13, RPS14,
RPS15, RPS15A, RPS16, RPS17, RPS19, RPS24, RPS25, RPS27, RPS3A, RPS3AP6, RPS5, RPS6KL1, RPS8, RPSA, SAMD4A, SCAND2P, SCG5, SEC24D, SEC61G, SEPTIN14, SLC1A6, SLC22A17, SMG1, SMG1P3, SMG1P4,
SMG1P5, SMIM11, SMOX, SPDYE6, SPINK5, SREK1, SRSF10, SRSF11, STAG3, STAG3L5P, STRADB, STX16-NPEPL1, TBC1D3L, TBX6, TCEAL4, TECTA, TFPI, THUMPD2, TINCR, TIPARP, TMED7-TICAM2, TMEM158, TOGARAM1, TRAF5, TRAPPC3L,
TREX1, TRMU, TROAP, TSEN2, TTLL3, TUBA8, TXN, ULK4P2, UPF3B, VAX2, WASH5P, WBP4, WNT7B, WSB1, XCL1, YTHDC1, YTHDC2, ZBED8, ZCCHC12, ZCRB1, ZMAT1, ZNF431, ZNF443, ZNF692, ZNF891

Down-regulated or lower (250):
INHBB CCND2 ADAMTS15 MAFB MECOM AC010970.2 SKAP2 DOCK4 CTNNB1 H3C15 AGRN MYH14 PLAT HMGA2 TSHZ1 GDF11 H4C15 TENM3 COL3A1 MTRNR2L1 SMOC1 SREBF1 ITM2C HNRNPM AL049829.1
FSTL3 ANKRD33B PTK7 APOBEC3C SOX2 MEIS2 TLE5 SLC39A6 HADHB ATP9A DGCR2 MAF NCOR2 PAQR8 RP11-529K1.3 RP11-108O10.8 RP11-903H12.5 RTL8C CELSR1 WNT5A MMP15 ARHGAP19-SLIT1 H3C14 KLF9 NCAM1
TP53INP2 H2BC21 KCTD15 UNC5B AC008522.1 NOTCH3 CNNM2 C1orf115 LOC102724560 SORL1 IRX3 IGF1R TMT1A ALG1L1P BCR SDC2 GNPTAB AL589743.1 PBXIP1 C1R FAM222A HOXA5 RGL3 NRP1 HSPG2
PLXNB2 RNF128 SPARC TGM2 LAMC1 ZNF467 ID3 SLC16A1 SEMA4C SLIT2 CSTF2T ENPP2 FGFR2 JARID2 CGNL1 CYP26A1 UBL3 LIMCH1 PRDM16 ADAMTS2 FZD7 CA11 GXYLT2 ST6GAL1 MT-CO1
NFE2L1 ITPRIP RGS9 RXRA SLC38A1 CKB GPR176 FZD4 ABAT IER5 IER2 RHBDL3 PCDHGC4 COL4A1 ZNF503 ADCY9 PCDHGC3 PC PFKM DHRS3 SLC16A3 BCOR TMEM132A NREP PDGFC
SERTAD4 LRRC4B TEF BMF CLDN7 LRATD2 TAPBP ATP6V1A TNIK JUP ALDH1B1 QPRT SMAD6 FOXO3 EMILIN2 FBN2 VWA1 ZMYND8 TGOLN2 TPPP MYH9 CORO2B KREMEN1 SNN TBX3
ZBTB10 PAPSS2 TECPR1 TBXT TAF9B PBX1 ID4 NOL4L GPRC5A FAT1 EPPK1 FAM156B TUBB2B NOTCH1 ABCC1 PER3 TCHH GPR146 ABL1 ERLIN1 GAS1 SAMD11 HAND2 SERPING1 ZNF629
LTBP1 SULF2 FRAS1 C14orf132 PCDHB2 RP11-1275J23.3 PRRC2B H4C14 KANK2 PLOD2 COL5A2 CXXC5 ID2 FZD1 KLF13 FLYWCH2 DBP PCDH7 ZNF408 SLC44A2 KIF13A GLI3 CH17-296N19.1 TCF7 WTAPP1
SRSF2 SNX8 LINC02693 SPEN HEY1 APP H1-0 TANC1 LIMD2 SLC39A9 PCDHA12 MLLT3 ADGRL1 SOX4 CACNA1H RP11-577H5.5 SMIM10L2B KAT6B P4HA1 IGFBP5 VLDLR ADRB2 RBM15B AKAP12 CDON
HLX SECTM1 ANKRD63 CHST15 PARM1 MVP AC096949.1 ZMIZ1 SCD FOXK1 RGS16 LAMA5 HIP1 PLXNA2 MTFR2 TRAM2 SDC3 NR2F1 CAMK2N1 PATZ1 SEMA5B RGL1 SETD7 H2AC19 ADGRA2
